CRCGN012_HEPG2_24H:D17
Homo sapiens, Harmonizome dataset Carcinogenome Chemical Perturbation Carcinogenicity Signatures

phenol 2.42 um perturbation at 24 h in HEPG2 (Carcinogenome)

Set type: small molecule perturbation
Association: gene-small molecule perturbation associations by differential expression of gene following small molecule perturbation
Measurement: gene expression by L1000 assay

Increased expression (21):
- CSK (C-terminal Src kinase)
- CYCS (cytochrome c, somatic)
- MLLT11 (MLLT11 transcription factor 7 cofactor)
- CHMP6 (charged multivesicular body protein 6)
- ZNF589 (zinc finger protein 589)
- CBR3 (carbonyl reductase 3)
- MINDY1 (MINDY lysine 48 deubiquitinase 1)
- MYLK (myosin light chain kinase)
- INPP4B (inositol polyphosphate-4-phosphatase type II B)
- CIAO3 (cytosolic iron-sulfur assembly component 3)
- P4HTM (prolyl 4-hydroxylase, transmembrane)
- DYRK3 (dual specificity tyrosine phosphorylation regulated kinase 3)
- NOSIP (nitric oxide synthase interacting protein)
- TBP (TATA-box binding protein)
- KIF14 (kinesin family member 14)
- IKBKE (inhibitor of nuclear factor kappa B kinase subunit epsilon)
- EZH2 (enhancer of zeste 2 polycomb repressive complex 2 subunit)
- SRC (SRC proto-oncogene, non-receptor tyrosine kinase)
- GGCT (gamma-glutamylcyclotransferase)
- ITIH2 (inter-alpha-trypsin inhibitor heavy chain 2)
- LIME1 (Lck interacting transmembrane adaptor 1)

Decreased expression (21):
- SLC7A5 (solute carrier family 7 member 5)
- VAT1 (vesicle amine transport 1)
- UBE3C (ubiquitin protein ligase E3C)
- ADI1 (acireductone dioxygenase 1)
- CNDP2 (carnosine dipeptidase 2)
- IARS2 (isoleucyl-tRNA synthetase 2, mitochondrial)
- RALA (RAS like proto-oncogene A)
- MAP7 (microtubule associated protein 7)
- PPP2R3C (protein phosphatase 2 regulatory subunit B''gamma)
- DNAJA3 (DnaJ heat shock protein family (Hsp40) member A3)
- PRPF4 (pre-mRNA splicing tri-snRNP complex factor PRPF4)
- DNM1L (dynamin 1L)
- ZW10 (zw10 kinetochore protein)
- WASHC4 (WASH complex subunit 4)
- GNA11 (G protein subunit alpha 11)
- SSBP2 (single stranded DNA binding protein 2)
- GNAS (GNAS complex locus)
- PCNA (proliferating cell nuclear antigen)
- PDLIM1 (PDZ and LIM domain 1)
- UBXN6 (UBX domain protein 6)
- NRIP1 (nuclear receptor interacting protein 1)
